GW 441756
Homo sapiens, Enrichr library Proteomics Drug Atlas 2023

Set type: proteins whose abundance changes after treatment with a compound
Resource: https://www.nature.com/articles/s41587-022-01539-0

Up-regulated or higher (143):
ACAP3, ADGRF1, AEN, ALDH1A3, ALKBH6, ALPK3, AMOTL1, ANKRD13C, ANKRD24, ANTXR2, APLP1, ARHGAP44, ARHGEF3, BANF1, BCAR3, CADPS2, CCDC110, CCDC167, CCN3, CDC6, CHPF, CRCP, CREB3L2, CYP1A1, DBF4,
DGKE, DNAJC3, DUOX1, EDEM3, EIF2AK3, ENO1, EREG, EVI5L, F3, FADS1, FAIM, FAM110A, FAM53C, FANCM, FAR1, FBRSL1, FBXO17, FBXO44, FEM1A, FNDC3B, FOSL1, FRRS1, GALNT5, GAS6, GEM,
GLRX, GPRC5C, HAS3, HEXIM2, HID1, HIPK2, HMGCS1, HNRNPA1, HPCAL1, HSBP1, HYLS1, ITGA1, JAG1, JUNB, LDLR, LGALSL, LRP8, MANF, MAT1A, MCFD2, MCTP2, MID1IP1, MLPH, MT2A, NAV3,
NES, NR1D1, NR2F1, NUCB2, PCLAF, PCSK9, PFDN4, PHLDA2, PJA1, PLAUR, PLK1, PMF1, PMS1, PRAG1, PRELID1, PRIMPOL, PROCR, PTMA, PTMS, PTPRD, PXDN, RAB5IF, RAET1G, RNF138, RNF26,
RPL36AL, RRM2, S100A14, SAMD9, SASH1, SATB2, SCD, SEC24D, SEMA4B, SEMA7A, SGK3, SH3RF2, SLC15A4, SLC20A1, SLC38A10, SOX13, SPC24, SPINT1, SPINT2, SPRY4, SYTL3, TMEM200A, TMEM39A, TNFRSF10D, TNFRSF6B,
TNS4, TPM2, TPM3, TPM4, TRIB3, TRIM7, TSPAN14, TXNDC5, TYRO3, UBE2C, UVRAG, VIM, ZBTB14, ZNF275, ZNF428, ZNF496, ZSCAN32, ZUP1

Down-regulated or lower (148):
- KSR1 (kinase suppressor of ras 1)
- CCDC158 (coiled-coil domain containing 158)
- CDKN1A (cyclin dependent kinase inhibitor 1A)
- ZSCAN21 (zinc finger and SCAN domain containing 21)
- RAB11FIP4 (RAB11 family interacting protein 4)
- F10 (coagulation factor X)
- CEP68 (centrosomal protein 68)
- FOXO1 (forkhead box O1)
- BDH2 (3-hydroxybutyrate dehydrogenase 2)
- PLPP3 (phospholipid phosphatase 3)
- FGGY (FGGY carbohydrate kinase domain containing)
- TPPP (tubulin polymerization promoting protein)
- CPN1 (carboxypeptidase N subunit 1)
- COQ8A (coenzyme Q8A)
- PLOD2 (procollagen-lysine,2-oxoglutarate 5-dioxygenase 2)
- FN1 (fibronectin 1)
- ALG3 (ALG3 alpha-1,3- mannosyltransferase)
- IGF1R (insulin like growth factor 1 receptor)
- DCAF4 (DDB1 and CUL4 associated factor 4)
- CEP104 (centrosomal protein 104)
- CTHRC1 (collagen triple helix repeat containing 1)
- PLD3 (phospholipase D family member 3)
- RELCH (RAB11 binding and LisH domain, coiled-coil and HEAT repeat containing)
- DDIT4 (DNA damage inducible transcript 4)
- DNAH14 (dynein axonemal heavy chain 14)
- NDRG2 (NDRG family member 2)
- PSIP1 (PC4 and SRSF1 interacting protein 1)
- GREB1L (GREB1 like retinoic acid receptor coactivator)
- CEP152 (centrosomal protein 152)
- ATG4D (autophagy related 4D cysteine peptidase)
- F2 (coagulation factor II, thrombin)
- ZNF22 (zinc finger protein 22)
- LAMP1 (lysosome associated membrane protein 1)
- CAPN6 (calpain 6)
- AKR1C3 (aldo-keto reductase family 1 member C3)
- DGAT1 (diacylglycerol O-acyltransferase 1)
- ARL4A (ARF like GTPase 4A)
- DENND6A (DENN domain containing 6A)
- ZNF711 (ZFX family zinc finger ZNF711)
- BAZ2B (bromodomain adjacent to zinc finger domain 2B)
- CDK10 (cyclin dependent kinase 10)
- LTBP4 (latent transforming growth factor beta binding protein 4)
- SIPA1L2 (signal induced proliferation associated 1 like 2)
- HAL (histidine ammonia-lyase)
- NDUFA11 (NADH:ubiquinone oxidoreductase subunit A11)
- VGF (VGF nerve growth factor inducible)
- UQCR10 (ubiquinol-cytochrome c reductase, complex III subunit X)
- MIB2 (MIB E3 ubiquitin protein ligase 2)
- TCP11L2 (t-complex 11 like 2)
- ZNF267 (zinc finger protein 267)
- LAMC3 (laminin subunit gamma 3)
- ZCCHC24 (zinc finger CCHC-type containing 24)
- PPP1R15A (protein phosphatase 1 regulatory subunit 15A)
- FZD1 (frizzled class receptor 1)
- NFKBIL1 (NFKB inhibitor like 1)
- RYBP (RING1 and YY1 binding protein)
- AHR (aryl hydrocarbon receptor)
- H1-0 (H1.0 linker histone)
- POF1B (POF1B actin binding protein)
- CHID1 (chitinase domain containing 1)
- CBARP (CACN subunit beta associated regulatory protein)
- MAN1A1 (mannosidase alpha class 1A member 1)
- DNAH12 (dynein axonemal heavy chain 12)
- PAQR4 (progestin and adipoQ receptor family member 4)
- FIG4 (FIG4 phosphoinositide 5-phosphatase)
- RNASE4 (ribonuclease A family member 4)
- GNPTG (N-acetylglucosamine-1-phosphate transferase subunit gamma)
- DOLK (dolichol kinase)
- PLCD1 (phospholipase C delta 1)
- CLGN (calmegin)
- JRK (Jrk helix-turn-helix protein)
- BMP4 (bone morphogenetic protein 4)
- ZNF564 (zinc finger protein 564)
- GGACT (gamma-glutamylamine cyclotransferase)
- AZGP1 (alpha-2-glycoprotein 1, zinc-binding)
- P4HA2 (prolyl 4-hydroxylase subunit alpha 2)
- FBXL6 (F-box and leucine rich repeat protein 6)
- NPTXR (neuronal pentraxin receptor)
- HECA (HECA ribonucleoprotein granule regulator)
- STARD5 (StAR related lipid transfer domain containing 5)
- ZNF600 (zinc finger protein 600)
- IGFBP5 (insulin like growth factor binding protein 5)
- IRF6 (interferon regulatory factor 6)
- SH3BGRL2 (SH3 domain binding glutamate rich protein like 2)
- INHBA (inhibin subunit beta A)
- FBXL2 (F-box and leucine rich repeat protein 2)
- ZNF76 (zinc finger protein 76)
- TFDP2 (transcription factor Dp-2)
- COL14A1 (collagen type XIV alpha 1 chain)
- CRPPA (CDP-L-ribitol pyrophosphorylase A)
- LYST (lysosomal trafficking regulator)
- FHL1 (four and a half LIM domains 1)
- MIGA2 (mitoguardin 2)
- ISYNA1 (inositol-3-phosphate synthase 1)
- PDE5A (phosphodiesterase 5A)
- ZNF771 (zinc finger protein 771)
- ARG2 (arginase 2)
- UNC5B (unc-5 netrin receptor B)
- ZNF195 (zinc finger protein 195)
- MARCKS (myristoylated alanine rich protein kinase C substrate)
- NGFR (nerve growth factor receptor)
- QTRT1 (queuine tRNA-ribosyltransferase catalytic subunit 1)
- DNAJC30 (DnaJ heat shock protein family (Hsp40) member C30)
- CDC37 (cell division cycle 37, HSP90 cochaperone)
- SLC43A2 (solute carrier family 43 member 2)
- ATF3 (activating transcription factor 3)
- ALPK1 (alpha kinase 1)
- FGB (fibrinogen beta chain)
- MARCKSL1 (MARCKS like 1)
- RILPL2 (Rab interacting lysosomal protein like 2)
- LAMA5 (laminin subunit alpha 5)
- TGFBR3 (transforming growth factor beta receptor 3)
- SPIN4 (spindlin family member 4)
- R3HDM2 (R3H domain containing 2)
- EGFL7 (EGF like domain multiple 7)
- CNTRL (centriolin)
- COL6A2 (collagen type VI alpha 2 chain)
- PLIN2 (perilipin 2)
- MAP3K1 (mitogen-activated protein kinase kinase kinase 1)
- ARHGEF17 (Rho guanine nucleotide exchange factor 17)
- SUGCT (succinyl-CoA:glutarate-CoA transferase)
- BTBD3 (BTB domain containing 3)
- CD59 (CD59 molecule (CD59 blood group))
- ZNF627 (zinc finger protein 627)
- SH2B3 (SH2B adaptor protein 3)
- TP53 (tumor protein p53)
- HSPA1L (heat shock protein family A (Hsp70) member 1 like)
- KMT5C (lysine methyltransferase 5C)
- RNF19A (ring finger protein 19A, RBR E3 ubiquitin protein ligase)
- FZR1 (fizzy and cell division cycle 20 related 1)
- IL27RA (interleukin 27 receptor subunit alpha)
- FBXO42 (F-box protein 42)
- RETREG2 (reticulophagy regulator family member 2)
- FGFBP1 (fibroblast growth factor binding protein 1)
- PIP (prolactin induced protein)
- SNTA1 (syntrophin alpha 1)
- BCAM (basal cell adhesion molecule (Lutheran blood group))
- EPM2AIP1 (EPM2A interacting protein 1)
- ERVMER34-1 (endogenous retrovirus group MER34 member 1, envelope)
- FTL (ferritin light chain)
- SESN2 (sestrin 2)
- FABP6 (fatty acid binding protein 6)
- ANKRD46 (ankyrin repeat domain 46)
- FUCA1 (alpha-L-fucosidase 1)
- F13A1 (coagulation factor XIII A chain)
- PHLDB3 (pleckstrin homology like domain family B member 3)
- TMTC4 (transmembrane O-mannosyltransferase targeting cadherins 4)
- SZT2 (SZT2 subunit of KICSTOR complex)
